Chlorpropamide
Homo sapiens, Enrichr library LINCS L1000 Chem Pert Consensus Sigs

Set type: genes differentially expressed after treatment with a drug or compound
Resource: https://maayanlab.cloud/sigcom-lincs/#/Download

Up-regulated or higher (247):
PCNA, TMT1A, SERPINA1, PLA2G2A, AMIGO2, CXCL10, MCM10, SDHA, FBXO28, MAGEA12, DTX4, DMD, FKBP14, PIK3C2B, ALOX15B, SLC7A7, RTN1, CTSC, FADS1, BST2, TGFBI, PMM2, CAPN2, AIDA, ITIH5,
IDH3B, MTUS1, DNAJA1, ASS1, PDLIM3, RBBP8, IGFBP5, CTSE, CALCA, HSPA6, CGRRF1, BCHE, EXOC7, FASTKD3, BICD2, POLE2, ANGPT1, GBP1, MAF, SNRNP25, ACAT2, KPNA2, HELLS, NR2F2, CTSS,
LAMA3, L1CAM, PTGER3, GULP1, NID1, LYZ, NBPF10, ITGAE, NVL, MFAP5, ARG2, LAMB3, HOXA10, MTF2, NOX4, FADS2, GUCY1A1, TK1, LAMB1, DTL, GK, MTMR11, EIF3B, SMC1A, PDE10A,
BTBD3, TUBA1A, MCM2, MMP10, TRAPPC3, TYMS, CCND2, ANXA3, KRT18, MX1, HLA-DQA1, DHRS2, ARHGAP29, DEGS1, SLCO4A1, CXCL2, XAF1, MS4A6A, PDZK1, GBP2, CD14, ZBTB20, FRY, CGA, CDC45,
HOXC10, ABCG1, GAL, KRT8, SLC38A1, RNASE2, STAP2, DLD, SDC2, SYT1, LAMA4, SLC3A1, NLGN4X, MAFB, PRR15L, CNIH4, TUBB2B, ADH5, GRK5, MLLT11, NPY1R, NUP85, DOCK4, DSE, SLIT2,
FGL2, RBPMS, VCAM1, FEN1, DPYSL3, MAOB, CREB1, FCGR3B, PIEZO2, OTULINL, CD93, C7, HSPB8, KCTD12, TLR2, TENT4A, DNA2, ST6GALNAC5, PLAAT3, ALOX5, HOXB6, IPO9, HIRA, CXCL14, CD163,
KIF20A, DNAJB6, FASTKD5, FBXL5, HSPA1A, CCT5, FKBP4, LGALS3BP, PSMB2, ARNT2, LAMP5, PTGIS, MSMB, COL4A3, ABCC5, ISL1, CFI, PDZD2, EFNA1, REEP1, ATAD2, ADGRF5, HAPLN1, F13A1, IGSF3,
YME1L1, HOXC6, FAR2, CCDC86, LAMC2, DAPK1, PRDX2, VPS28, RET, NSFL1C, FCGR2A, PSD3, EDNRA, ARHGDIB, GINS1, PCP4, LYN, CALCB, POLR3B, LPCAT1, WT1, AOPEP, COLEC12, ADIPOR2, NEFM,
IKZF1, MAGEA3, SKP2, RIN2, SRGAP2, WDR26, IGF1, SYNPO, RAPGEF5, EIF4G1, FLRT3, DNAJC1, CILP, AGO3, COL4A6, FGFR1, MEIS2, CDKN2A, NID2, DCLK1, BHMT2, HNRNPM, SLBP, ACOT9, MCM6,
PLEKHM1, PRUNE2, SLC16A1, DNAJA3, EGF, MMP2, GSTM3, SMARCC2, TYROBP, FAM120A, CDA, TCN1, ADAP2, SNX7, SLC4A2, ADCY9, SLC6A8, CTBP2, RETREG1, TNS1, NFATC2IP, EXOSC10

Down-regulated or lower (240):
ACAP1, ACKR1, ACTA2, ADAM12, ADAMDEC1, ADD3, ADM, AGT, AKR1B10, ALCAM, ALDH5A1, AMDHD2, ANKRD28, APBB2, APOC2, AQP3, ARAP2, ASNS, ATF3, ATP2B1, AUTS2, AZGP1, BAMBI, BCL2A1, BCL3,
BEX3, CAPG, CCR7, CD3D, CD48, CD52, CD59, CDKN1A, CEBPB, CEMIP, CEP57, CHAC1, CHD7, CHI3L1, CLCA1, CNN2, CPA3, CRABP2, CRELD2, CRIP1, CST7, CSTB, CTNNB1, CTNND1, CTSD,
CXCL12, CXCL5, CXCL8, CYBA, CYP1B1, CYP27A1, DAD1, DDIT4, DEFA5, DEPTOR, DIPK1A, DLX5, DNAJB2, DNMBP, DSP, DUSP2, DUSP5, DYNC1I1, ECM1, EEIG1, EIF1AY, EMP1, EPB41L4B, EPHX1, ERBB4,
EVI2A, EYA2, F3, FGFR3, FKBP11, FOS, FOSL1, FTH1, GAD1, GADD45A, GALNT1, GALNT12, GALNT3, GCA, GFAP, GGH, GM2A, GMDS, GNG11, GOLGA8A, GRIA2, GYPC, HAT1, HBD, HIVEP2,
HMGCS2, HTRA1, ID4, IER5, IFITM1, IFITM2, IKBKE, IRF6, ITK, ITM2A, JAG1, KCNJ2, KLF2, KRT13, KRT14, KRT5, KRT6A, LAMP3, LASP1, LBP, LCK, LEF1, LEFTY1, LETMD1, LGALS1,
LGALS3, LRRN3, LTBP3, LY6D, LY96, MAD1L1, MAFF, MAGEH1, MAMLD1, MAP1LC3B, METTL5, MMP12, MREG, MSX1, MT1F, MT1G, MT1H, MT1HL1, MT1X, MT2A, MYB, MYBL1, MYLK, NDRG2, NEBL,
NMRK1, NOP53, NPC2, NPDC1, NQO1, OARD1, PADI2, PAMR1, PASK, PCK2, PDE8B, PDGFRA, PDLIM1, PENK, PERP, PGAP3, PHACTR1, PHLDA1, PHLDA2, PI3, PLEKHB1, PLPP3, POLD4, PRKCH, PRKCQ,
PRR7, PSMB4, PTCH1, PTP4A1, PTPRCAP, RASGRP1, RELB, RGCC, RGS10, RIPOR2, RPL36, RPS4Y1, RRAGD, RUBCNL, S100A7, S100A8, S100A9, S100B, SAT1, SATB2, SCGB1D2, SCGB2A1, SCGB2A2, SDCBP, SERINC3,
SERPINB2, SERPINI1, SFN, SFRP4, SH3BP4, SLC25A14, SLC2A10, SLC7A1, SLC7A5, SNAP25, SOX17, SPRR1A, SPRR1B, SPRR3, SRC, SSR4, ST6GALNAC2, STC2, TAF10, TARBP1, TCL1A, TF, TKTL1, TM4SF1, TMEM134,
TMEM14A, TMEM14B, TNFAIP3, TNNC1, TOX, TP63, TPM2, TSPAN4, TSPO, UBE2E3, WIF1, ZFP36, ZMAT3, ZNF586, ZNF91
